# CPC020 MCF7 24H-cardene-10.0

Organism: Homo sapiens
Source: Enrichr library LINCS L1000 Chem Pert
Set type: genes differentially expressed after treatment with a drug or compound
Resource: https://clue.io/

Up-regulated or higher (6):
CEP68, CLU, COMMD8, ENSA, MIA2, TAX1BP1
